# CRCGN015_HEPG2_48H:A04

Organism: Homo sapiens
Source: Harmonizome dataset Carcinogenome Chemical Perturbation Carcinogenicity Signatures
Set type: small molecule perturbation
Association: gene-small molecule perturbation associations by differential expression of gene following small molecule perturbation
Measurement: gene expression by L1000 assay

DMSO perturbation at 48 h in HEPG2 (Carcinogenome)

Increased expression (3):
- DHX29 (DExH-box helicase 29)
- ADO (2-aminoethanethiol dioxygenase)
- PCCB (propionyl-CoA carboxylase subunit beta)

Decreased expression (17):
EIF5, DIPK1A, YTHDF1, SMR3B, MKNK1, MT1X, MCM3, HTN3, HTN1, DHRS7, CCNB1, ALX3, SCT, COG2, SMR3A, PDCD1, ZSCAN2
